# MGS1159 Murine PPARalphaKO age9to12wk heart oral dose fatty acid trilinolenin v control GSE30495

Organism: Mus musculus
Source: Enrichr library SysMyo Muscle Gene Sets
Set type: genes differentially expressed in disease samples or models against controls
Resource: http://sys-myo.rhcloud.com/

Up-regulated or higher (161):
Ifrd1, Mylip, Nt5e, Cyp27a1, Wee1, Chd6, Rhobtb1, Crebrf, Klhl2, Bcl9, Atosa, Abcg2, Ep300, Xdh, Ramp2, Etfbkmt, Hbp1, Cyp1b1, Ms4a4d, Arrdc3, Mtmr14, AI607873, Pik3ip1, Slc30a1, Cblb,
Adh1, Esam, Chac1, Foxo1, Fibin, Tmem140, Fdft1, Tmem106b, Abhd18, Serpine1, Pdk4, Pld1, Maff, Aldh1a1, Slc2a1, Mbd1, Ahsg, Neat1, Man2a1, Art5, Socs6, Hcn1, Gm11827, Ucp2, Cldn15,
Sox17, Ifngr1, Papss2, H1f2, Pkp2, Gcnt2, Lmod2, Pde7a, Gcc2, Txnip, Zmat1, Ccdc71l, Mllt3, Sema3g, Cdo1, Gm19439, Dhx40, Fmo2, Gpihbp1, Mapk1ip1, Setdb2, Ca11, Epc2, Fbxo32, Gja4,
Iigp1, Klhl24, Herpud1, Flt1, Plxna2, Rnf103, Kank3, Arhgap20, Bcl2l1, Art3, Snw1, Map10, Tmtc1, Pgrmc1, Gsta3, Mt1, Ccl9, Pnpla7, Ubc, Glul, Ndrg1, Mgp, Khnyn, Cnn3, Chd9,
Pik3r1, Rai14, Fam8a1, Fabp4, Trp53inp1, Tmcc3, Lrrc52, Adgrg1, Sult1a1, Tinagl1, Timp4, Lyve1, Slc10a6, Ppip5k2, Map3k6, Ccng2, Fkbp5, Ca4, Cab39l, N4bp2l1, Flvcr2, Klf15, Lrch1, Crbn, Ablim3,
Rasd1, Jade2, Zbtb16, Plin4, BC005537, Aqp1, Tcf23, Mt2, Hif3a, Lox, Timp3, Sesn1, Fgfr3, Rpap3, Agfg2, Cwf19l2, Cry1, Slc46a3, Cd14, Rbp7, Wdr45, Ccl6, Sh2d3c, Mcf2l, Sgo2a,
Hmox1, Rnf144b, Mindy4, Gabarapl1, Dgat2, Plscr2, Cd163, Cebpb, Slc43a3, Ercc1, Baiap2

Study: GSE30495
